# Super Polyunsaturated Fatty Support GSE130648 1

Organism: Homo sapiens
Source: Enrichr library RNAseq Automatic GEO Signatures Human
Set type: genes differentially expressed between conditions of a GEO RNA-seq study

Up-regulated or higher (250):
H4C5 H1-6 MCM8 UBE2C APOBEC3B H4C14 KIF22 AUNIP FBXO43 AURKB RP11-381E24.4 ARF6 MOB1A SBNO1 TPX2 STXBP5L FAF2 TRAIP SMC2 MXD3 ASPM GINS4 MYBL2 RUMY4 SPDYE22P
SUV39H1 MKI67 TMEM123 H2AC4 H3C15 ABHD17AP3 RUMY3 CDC25C CCNA2 CDCA3 NLN CEP128 H1-5 CENPF YBX2 RUMY1 BUB1B MAD2L1 CENPO H2BC5 HJURP HMMR BRCA1 USF3 TGOLN2
ABC14-864958H18.2 BRCA2 TEX15 ZWINT H4C11 MAGT1 FOXM1 SASS6 MYBPH SPDL1 NDC80 PARPBP NCAPD2 TMEM245 TMEM43 KIF20A PRR13 ATAD5 SGO1 VAMP7 CDC45 INCENP AURKA RSL24D1P3 H2AC18
CKS2 H2AC11 H3C12 PRR11 HS2ST1 ARHGAP11A CIP2A KIF18B TOP2A TRIM59 CUL4B H2BC11 RPL12P1 NCAPH ERCC6L CCNF RAD51AP1 TTK CDKN3 RP11-381E24.1 BUB1 FEN1 POC1A NDC1 RP1-34B20.21
RACGAP1 NUF2 H2BC17 C6orf89 FAM110A DEPDC1 CIT KIF15 H3C14 DLGAP5 RFC3 CDK1 CENPA RRM2 SEPTIN14P12 ALG1L11P CENPU H2BC15 BORA SKA1 H2AC17 MCM10 SGO2 FAM117B H2AC8
LIN9 DTL PLK4 KIF2C H2AX INTS2 FAABTP SPIN4 H3C2 KIF11 NCAPG IRAG1 H3C13 H2BC18 MAPRE1 NEK2 H2BC7 SHCBP1 IQGAP3 ESCO2 SMC4 CSPG5 ZNF280C SPC24 KIF14
RASD2 H2BC8 RP11-253M7.3 TACC3 FBXO5 H2AC15 ZNF726 GTSE1 RBPJ CKS1B CDCA5 XRCC2 CENPE KIF4A DDIAS ESPL1 BIRC5 DEPDC1B MFAP2 H4C3 NET1 POLQ H2AC19 CCND1 CLNS1A
ARHGEF39 QSOX2 C18orf54 SSR1 H3C10 H2BC21 CDCA8 CDCA2 ZNF887P H2AC7 PBK FANCM CENPN FANCD2 BRIP1 H2BC6 CCNB3 H2AC12 FIRRM NEIL3 NUCKS1 CKAP2L ELOVL2 ZGRF1 UHRF1
EME1 KIFC1 GLUD1 MTFR2 CDC20 ECT2 KIF20B PKMYT1 CCNG2 GEN1 CHST2 TIMELESS H4C8 CPNE5 KNL1 H2AC16 BLM HNRNPF PLK1 H2BC4 E2F8 TMPO TK1 ODC1 H2AC6
RUMY2 H3C4 DIAPH3 NOSTRIN CARNMT1 WDR62 FANCI WNK3 ERFE DESI2 H2AC21 ANLN H2AC20 GDPD2 SRP72 H4C2 SACK1D FANCB SPAG5 KIF23 SKA3 CDC6 ORC1 CHAF1A KIF18A

Down-regulated or lower (250):
RP11-290L7.3, CH17-5A7.1, ZBTB7A, MXD1, EOGT, NAGK, HLA-DPB2, LRRC37A15P, ATG12, DEF8, LRRC8A, MIGA2, SGK1, DUSP22, FEZF2, ATXN7L3B, RAB11FIP3, SPATS2, SNX16, CNOT12, CHURC1, RPL29P25, TRAPPC13, AP5Z1, PDZD11,
NMI, OCRL, ATF5, UPF3B, DUSP8, CDK5R1, AP1M1, FCN1, CHRNB1, UST, AAGAB, DRAM1, SYTL1, BTG2, CMTM3, TECPR1, CTB-20D2.1, EPHA1, ATXN1L, WHR1, AVL9, SNRK, RAB5A, RP11-3K24.1, RAPGEF1,
SSH2, FAM168A, GOLT1B, YIPF5, DNAAF9, SLC25A16, COX6CP14, TULP3, RBM17P3, SMURF1, GADD45B, BICD2, SYNJ2BP, GBA2, RP11-525E9.1, CHN1, HERPUD1, DUSP16, MAP4K2, BMS1P12, FNDC3B, RP11-20I23.3, PCDHGA2, RAB11FIP1, BCL2L2,
TMEM68, SNRNP27, RP11-77K12.7, DICER1, FAM174A, NACC2, EEF1B2P1, FAM3C, SNAP23P1, PLEKHF2, NBPF15, EME2, ZFAND2A, ZBTB20, WIPI1, GDE1, TMEM263, AC011742.3, RP11-472I20.5, CNTNAP3B, LATS2, STOX2, TNFSF18, CYSTM1, RP11-401E9.3,
CYB5R1, RP11-160C18.2, CASKIN1, PIP4K2A, FAM161B, RABGGTA, CACUL1, CRHR2, ACAN, PRUNE2, RUBCN, TATDN1P1, ASB1, PTCH2, PPP6R2, STK40, TMBIM1, CENATAC, TTN, PPP1R12C, NCF2, AJM1, ATOSB, ZNFX1, BTBD7,
CALM2P2, C12orf76, RP11-110I1.5, AC127070.1, UAP1L1, WDR37, UTP3, FAM177A1, APH1B, STX12, PKD1, ARPC3, PAM, DCDC2B, LIMK1, ZBTB38, AP1S1, PPP2R5B, YKT6, DENND1B, RP11-231P20.6, CD80, EIF4E2, PCGF3, EFR3A,
RP5-864K19.6, BTBD9, BTF3P12, ARFGAP1, DEGS1, MGAT4B, ACTG1P17, HDAC11, BAK1, DYNC1LI2, RP11-490H24.5, MATCAP2, HELZ2, ZNF286A, KCTD7, MTMR9, FBXL12, GRAMD2B, SPINK1, ADAM1B, NCOA3, SPAG4, FCHO2, TECPR2, MINDY3,
RPL31P52, MED29, EPDR1, COX7C, BTBD8, UPB1, RP11-508N22.9, TMEM242, COL14A1, TMEM71, RP11-977G19.10, COMMD8, ATP8A2P2, MAP3K10, HIC2, ZNF654, PIGG, UBE3C, GNPTAB, RP11-296E7.1, RP11-371A22.1, PLXNA1, FAS, ENO2, CCDC186,
CC2D1B, ARL10, SLC19A4P, SNHG33, MAPRE3, PRKAR2A, DNAJC12, CCDC90B, MYOM1, PPP1R37, KLHL6, APOC1P1, SYNJ2BP-COX16, RP11-995C19.2, RIPK1, ZNF254, FAM13B, AGO4, MOSPD2, AP000705.6, MARCHF8, HNRNPA1P40, SOCS1, SPATA2L, PBXIP1,
SPRYD4, OTUD7B, FOSB, OR7A17, PGM2L1, TRAPPC1, RBM17P2, TBC1D3P5, PRRG1, IMPDH1, NPEPPS, PRKAB2, MOCS2, RABL6, RAB12, ITPRID2, RP11-1212A22.4, USP51, PCSK2, RAB44, RPL7AP60, RP4-756H11.5, ADD1, CTD-2132N18.3, ESRRA

Study: GSE130648
